Gene list: CDH5
Species: Homo sapiens
Database: Harmonizome dataset LINCS L1000 CMAP CRISPR Knockout Consensus Signatures
Description: cadherin 5, type 2 (vascular endothelium). This gene is a classical cadherin from the cadherin superfamily and is located in a six-cadherin cluster in a region on the long arm of chromosome 16 that is involved in loss of heterozygosity events in breast and prostate cancer. The encoded protein is a calcium-dependent cell-cell adhesion glycoprotein comprised of five extracellular cadherin repeats, a transmembrane region and a highly conserved cytoplasmic tail. Functioning as a classic cadherin by imparting to cells the ability to adhere in a homophilic manner, the protein may play an important role in endothelial cell biology through control of the cohesion and organization of the intercellular junctions. An alternative splice variant has been described but its full length sequence has not been determined. [provided by RefSeq, Jul 2008] (NCBI Entrez Gene Database, 1003)
Link: https://ncbi.nlm.nih.gov/gene/1003
Set type: gene perturbation
Association: gene-gene associations by differential expression of gene A following perturbation of gene B
Measurement: gene expression by L1000 assay

Increased expression (250):
S100A8, CSTA, S100A9, SLPI, ALCAM, S100A7, KRT5, SPRR1B, PI3, LCN2, TACSTD2, KRT6A, COQ8A, LTF, RPS4Y1, KRT14, LGALS13, S100A2, DEFB1, KRT6B, SPRR1A, COG7, LY6D, TNNC1, ARID4A,
ACTA2, SPRR3, FABP7, CRK, HTRA1, FAM171A1, RHCG, POLR2I, ZNF185, HMGCS1, CLCA2, CD93, MAL, DLK1, MB, ALDH3A1, TPM4, TRIM29, AK4, PROM1, FGFBP1, MMP7, GABRP, SPINK5, SMARCD2,
KLK10, EIF5A, GPRC5A, MSMO1, ANXA3, MUC5B, FXYD5, SPARC, ELK3, SLC35A3, SPRR2B, SERPINB5, MGP, MSLN, DLST, MYBPC1, KRT17, ANXA6, TCAP, CXCL12, SLN, ALDH3B1, ACTN1, IGFBP4, NCF2,
MYL1, TRIM16, ISLR, SOX11, CKM, KRT13, TMEM45A, PTGES, NR2F2, SELL, TTN, IMPDH2, PHLDA1, MAGT1, PITX1, ODAM, MUC16, BAX, ACTA1, KRT16, SET, KCTD12, PRKCA, DSG3, SFN,
PDLIM2, ID3, MUC5AC, CFI, SMPX, PEBP1, RBMS1, PDE4B, SLC5A6, DKK1, HAUS4, TNFAIP3, SERPINB3, IL10RB, FERMT2, TPM3, PADI2, F2R, GNAS, TARBP1, ZMAT3, PRMT1, NUCKS1, STXBP2, RSL1D1,
DNTT, IDH2, PDLIM5, FXYD3, AKAP12, GLTP, RARRES1, MYL2, BGN, PLIN3, PRKCQ, LMNB1, IFI16, CTSG, TRIM14, CD200, CAPNS1, ATP2A1, PLK1, CSRP3, RNF167, CD53, EIF4EBP1, LDB3, KYNU,
CARHSP1, KRT15, LAMP3, ALOX5AP, TWF2, IL2RG, C7, EMILIN1, MYOZ2, IL1RN, BHLHE41, KLHL41, MOXD1, PLBD1, MT2A, NFIB, TNFSF13, SMAGP, RETREG1, S100A12, FBLN5, CLIC5, GUCY2C, SLC6A14, NDRG2,
PODXL, TEAD4, PBX1, RAB11FIP1, SHB, GALNT6, ARPC1B, HEY1, WNT5A, SVIL, TMPRSS11D, COX7A1, TNNI1, VWF, MLF1, COLEC11, PRRG4, RIPK4, FKBP10, GPSM2, TRIP10, SPCS3, YWHAE, EMD, CHPT1,
USP13, CETN2, WWC1, CSGALNACT1, TNNC2, SNCA, ECM1, IGLL1, WFDC2, NHP2, DSC2, DNAJC7, ALDH1A2, CBFB, NCOA3, TM7SF3, COPS7A, MED6, ACTN2, ACP5, FN1, FSTL1, TYRP1, NPIPB3, PPID,
COL5A1, VIM, IFRD2, NME4, BAMBI, PLAUR, LST1, CHST15, CIAO3, RYR1, CA2, APEX1, ABLIM1, COX6A2, CHST3, PCOLCE, GTPBP8, IFITM2, IGFBP2, MNAT1, DDB2, PNMA2, HACD1, ENG, STATH

Decreased expression (249):
MAP7, CHAC1, HERPUD1, SPINK1, SNAP25, CPB1, QPCT, DCLK1, PRKAR2B, SLCO4A1, XIC, OLFM1, PCK1, CPA3, CD320, MBOAT7, ASNS, ANKRD12, ATP8A1, TBX3, DKFZP586I1420, TMEM158, KRT20, FZD5, S100A4,
CXCL11, PLIN2, GBP2, PTK2, PRDX2, NELL2, RTN2, PIR, CTH, EPB41L3, AGTR1, SLC14A1, BEX1, GRIA2, MT1M, CPM, CHGA, CXCL14, NAV3, CADM1, ADCY1, MIR22HG, GOLT1B, SERPING1, CXCL2,
CCN3, SCGN, TFF3, PCP4, SST, DDIT3, ADIRF, MAF, SNRNP70, GOLGA8A, NEFH, DDAH1, CXCL9, REG1A, PLA2G2A, FAM117A, NBPF10, SSBP2, AGR2, MAP3K5, SCGB1D2, STMN2, TSPAN13, AVL9, CDO1,
OFD1, BASP1, SLC20A1, SLC30A1, TGFBI, KCNK3, CCDC86, UBR4, FBLN1, RAPGEF4, EPCAM, RNF128, SGCG, CD46, NECTIN3, DUSP2, ADAMDEC1, SHOX2, CTBP2, NEAT1, XYLT1, NPY1R, CHGB, CHN2, CRISPLD2,
SLC19A2, PNN, HK1, VAMP1, ARHGAP29, DDX3X, MATN2, BRINP1, TENT4A, PLPP1, KLRK1, CGA, SEMA6A, REG3A, NOTCH2NLA, PLXNC1, GPNMB, CEBPA, CALCA, CCL8, TUBB2A, DOCK9, ATP6AP2, CDH1, PDGFD,
ETS2, DST, SAFB2, KANK1, P2RY14, PLAAT3, PCSK1, GULP1, MAPK8IP3, ABCC4, HMGN5, ZNF432, OSBPL10, PPM1B, MRPS30, MAPK13, GRK5, TSPO, SRPK1, FUT9, LGR4, LYN, TGFBR3, EPS8, STK26,
HMGB3, UPK1A, KCNN2, CXADR, BLTP1, FAM13A, CD8A, CCNL2, ZDHHC17, AIM2, MCM2, FNDC3A, TMT1A, PRP4K, SMPDL3A, INSM1, REC8, ASS1, EML3, CACNA1A, SNHG14, TDP2, NAMPT, LPCAT1, RABGAP1L,
TM7SF2, RTN1, WDR44, FBXL14, RAD21, HEPH, SLC2A6, OGT, MTCL1, PRKACB, PID1, TMEM126B, RCHY1, ANGPTL4, NMNAT2, HOXB6, GPRC5C, GCH1, GNG11, CYP26B1, KIAA0513, PPARG, ADIPOQ, CCL11, WARS1,
SNCG, HAUS3, LGALS8, ST3GAL5, GABRA1, FASN, APLP2, FKBP11, REG1B, AGAP1, TUBB2B, B4GALT3, GLRX2, ROCK1, UGT2B17, ZIC1, NDP, GPRASP1, KAT2B, CD9, IGF2BP3, INA, SKIC2, SHROOM2, SYT1,
RBPMS, RRS1, CHST2, LUM, CXCL10, PPP1R17, NKX2-1, FOXF1, SV2B, TESK1, HPGD, DPP4, CLCN4, CD36, UGT2B15, NPTN, PLIN1, PNISR, NAXD, PAX5, ADARB1, PTPN4, SPP1, GSTT1
